Abemaciclib_A-172
Homo sapiens, Harmonizome dataset Tahoe Therapeutics Tahoe 100M Perturbation Atlas

Abemaciclib perturbation in A-172 cell line (Tahoe Therapeutics)

Set type: drug perturbation
Association: gene-drug perturbation associations by differential expression of gene following drug perturbation
Measurement: gene expression by RNA-seq

Increased expression (100):
- KCNMA1 (potassium calcium-activated channel subfamily M alpha 1)
- HSPA5 (heat shock protein family A (Hsp70) member 5)
- IGFN1 (immunoglobulin like and fibronectin type III domain containing 1)
- TRIO (trio Rho guanine nucleotide exchange factor)
- RHOBTB3 (Rho related BTB domain containing 3)
- PALM2AKAP2 (PALM2 and AKAP2 fusion)
- SLC39A11 (solute carrier family 39 member 11)
- HDAC9 (histone deacetylase 9)
- GBE1 (1,4-alpha-glucan branching enzyme 1)
- HIVEP2 (HIVEP zinc finger 2)
- PBX3 (PBX homeobox 3)
- HSP90AB1 (heat shock protein 90 alpha family class B member 1)
- CDH13 (cadherin 13)
- OR51B5 (olfactory receptor family 51 subfamily B member 5)
- MAP1B (microtubule associated protein 1B)
- HSP90B1 (heat shock protein 90 beta family member 1)
- HNRNPA2B1 (heterogeneous nuclear ribonucleoprotein A2/B1)
- P4HB (prolyl 4-hydroxylase subunit beta)
- PRKAG2 (protein kinase AMP-activated non-catalytic subunit gamma 2)
- HS3ST3A1 (heparan sulfate-glucosamine 3-sulfotransferase 3A1)
- MACF1 (microtubule actin crosslinking factor 1)
- MDM2 (MDM2 proto-oncogene)
- CALR (calreticulin)
- ASPH (aspartate beta-hydroxylase)
- ETS1 (ETS proto-oncogene 1, transcription factor)
- ALCAM (activated leukocyte cell adhesion molecule)
- MSI2 (musashi RNA binding protein 2)
- CCND1 (cyclin D1)
- FBXL7 (F-box and leucine rich repeat protein 7)
- RND3 (Rho family GTPase 3)
- NAV2 (neuron navigator 2)
- PPARD (peroxisome proliferator activated receptor delta)
- ABL2 (ABL proto-oncogene 2, non-receptor tyrosine kinase)
- ANKRD30B (ankyrin repeat domain 30B)
- HSP90AA1 (heat shock protein 90 alpha family class A member 1)
- GOLGA4 (golgin A4)
- SLC4A7 (solute carrier family 4 member 7)
- GADD45A (growth arrest and DNA damage inducible alpha)
- E2F7 (E2F transcription factor 7)
- MAPKAP1 (MAPK associated protein 1)
- TPM3 (tropomyosin 3)
- PTPN14 (protein tyrosine phosphatase non-receptor type 14)
- RPS6KA2 (ribosomal protein S6 kinase A2)
- FARP1 (FERM, ARH/RhoGEF and pleckstrin domain protein 1)
- ANKRD11 (ankyrin repeat domain 11)
- DENND1A (DENN domain containing 1A)
- NAV3 (neuron navigator 3)
- GPHN (gephyrin)
- MSN (moesin)
- MSANTD3 (Myb/SANT DNA binding domain containing 3)
- INTS6 (integrator complex subunit 6)
- NRIP1 (nuclear receptor interacting protein 1)
- TSPAN5 (tetraspanin 5)
- ITGA3 (integrin subunit alpha 3)
- PRRC2C (proline rich coiled-coil 2C)
- LHFPL2 (LHFPL tetraspan subfamily member 2)
- CORO1C (coronin 1C)
- RASSF8 (Ras association domain family member 8)
- PSMD14 (proteasome 26S subunit, non-ATPase 14)
- NPM1 (nucleophosmin 1)
- FOSL1 (FOS like 1, AP-1 transcription factor subunit)
- EIF5B (eukaryotic translation initiation factor 5B)
- GDI2 (GDP dissociation inhibitor 2)
- AGAP1 (ArfGAP with GTPase domain, ankyrin repeat and PH domain 1)
- SEC24A (SEC24 homolog A, COPII component)
- SERTAD2 (SERTA domain containing 2)
- PIK3C2A (phosphatidylinositol-4-phosphate 3-kinase catalytic subunit type 2 alpha)
- RAB11FIP3 (RAB11 family interacting protein 3)
- BAZ1B (bromodomain adjacent to zinc finger domain 1B)
- ASCC3 (activating signal cointegrator 1 complex subunit 3)
- FNIP2 (folliculin interacting protein 2)
- PIP5K1A (phosphatidylinositol-4-phosphate 5-kinase type 1 alpha)
- NUP58 (nucleoporin 58)
- MEIS2 (Meis homeobox 2)
- RRM2 (ribonucleotide reductase regulatory subunit M2)
- DNAJC5 (DnaJ heat shock protein family (Hsp40) member C5)
- TLE4 (TLE family member 4, transcriptional corepressor)
- GNPDA1 (glucosamine-6-phosphate deaminase 1)
- DNAJC3 (DnaJ heat shock protein family (Hsp40) member C3)
- MCTP1 (multiple C2 and transmembrane domain containing 1)
- UBE2H (ubiquitin conjugating enzyme E2 H)
- SEMA3C (semaphorin 3C)
- CLTC (clathrin heavy chain)
- GALNT18 (polypeptide N-acetylgalactosaminyltransferase 18)
- TNIK (TRAF2 and NCK interacting kinase)
- HOMER1 (homer scaffold protein 1)
- SMC4 (structural maintenance of chromosomes 4)
- TCERG1 (transcription elongation regulator 1)
- RGS7 (regulator of G protein signaling 7)
- AFF4 (ALF transcription elongation factor 4)
- ASAP2 (ArfGAP with SH3 domain, ankyrin repeat and PH domain 2)
- ITGBL1 (integrin subunit beta like 1)
- PFKFB3 (6-phosphofructo-2-kinase/fructose-2,6-biphosphatase 3)
- ANXA1 (annexin A1)
- EEA1 (early endosome antigen 1)
- NEDD4L (NEDD4 like E3 ubiquitin protein ligase)
- EIF3A (eukaryotic translation initiation factor 3 subunit A)
- ZMIZ1 (zinc finger MIZ-type containing 1)
- DLGAP3 (DLG associated protein 3)
- MYH9 (myosin heavy chain 9)

Decreased expression (100):
AKAP12, VIM, LOX, FBN1, SPARC, IGFBP3, TMSB10, LOXL2, MT2A, COL1A2, NDRG1, SERPINE1, ABCA1, COL5A2, ZBTB20, COL8A1, PLAT, DCBLD2, B2M, PSD3, COL3A1, ANXA2, AKT3, SOD2, CD99,
THBS2, AHNAK, DLG1, PODXL, GAPDH, HLA-B, MYADM, UBC, NAV1, PRSS23, KLF7, SEMA5A, MARCKS, FNDC3B, ERRFI1, NHS, FLNB, ITGB1, IFITM1, FTH1, IQGAP1, IFITM3, SERPINE2, ADAMTS6, MYOF,
ZC3HAV1, DPYSL3, AUTS2, IFIT3, SCD, OGA, TFPI, SBF2, SLC5A3, STC1, BNIP3L, TAGLN2, SPTBN1, DHRSX, MX2, S100A6, P4HA2, SUCNR1, EIF1, ELL2, ARL15, MAP4, KLHL24, TMOD1, SAMD9,
SLC38A1, IFIT2, SVIL, CALM1, KDM5B, HLA-E, LOC112694756, AFAP1, COL5A1, UAP1, PGK1, DKK3, MT1X, HLA-C, SDC4, CRIM1, SFTPA2, FTL, LDHA, SP3, TFDP2, ABCC4, AKAP9, ARL4C, POLR2A
